# Idarubicin (hydrochloride)_RKO

Organism: Homo sapiens
Source: Harmonizome dataset Tahoe Therapeutics Tahoe 100M Perturbation Atlas
Set type: drug perturbation
Association: gene-drug perturbation associations by differential expression of gene following drug perturbation
Measurement: gene expression by RNA-seq

Idarubicin (hydrochloride) perturbation in RKO cell line (Tahoe Therapeutics)

Increased expression (100):
HDAC9 POLR2A SAMD4A ITPR2 PRRC2B PTPRG FRMD6 APLP2 ZSWIM6 SLC9A1 SEMA3A TNFRSF10D COL27A1 ASCC3 RPS6 REV3L TLN1 CALM2 SERINC5 NSUN6 DDB2 FRMD4A HSP90B1 MKI67 EXT1
PIK3R3 GOLGB1 TEX14 ARL6IP1 KLHL29 WNK1 NABP1 BMPR2 EPB41L2 TPM3 GPHN ARIH1 ASAP1 ERC1 MAPKAP1 VPS13B ARHGAP21 ABL2 SIPA1L1 ASAP2 RBBP6 ARL15 RERE HERC4 UTRN
MCTP1 SLC4A7 TCF12 BAZ1A ZC3HAV1 PITPNC1 EEF1A1 SLC5A3 TRIP12 SND1 SATB2 NFE2L1 HSPA5 EIF4G3 ARID1B GPATCH2L RPL13A TNFRSF10B RPS2 CFLAR PTPRK FER GNAS MTHFD1L INTS6
ERO1B NCOA2 LARP4B CUX1 IRF3 KDM5B FOSB RCOR1 DCBLD2 ITFG1 EXOC4 ITSN1 RPS12 TMEM117 ABL1 LRRC23 RPL4 CDK6 CEMIP2 ALCAM MAP1LC3B CTNNA1 EZH2 TULP4 IGF2

Decreased expression (100):
MT2A ITGB1 SERPINE1 GAPDH STC1 POTEF ACTG1 HMGA1 LDHA FTL HSP90AB1 DLC1 RAD21 ZNF292 ERO1A LOC112694756 S100A2 RBPJ HSP90AA1 PHLDA1 HSPD1 TPD52 UPP1 EIF3E PGK1
C2CD2 UBA6 ZFP36L1 NUP58 ENO1 PUM2 ADAM9 RLF FOSL1 PTK2 TMSB10 IFI16 USP3 TPM4 RPL35A NDRG1 STAT1 PKM PABPC1 IGF2BP2 UBC SREK1 PFN1 OLA1 GLRX
PTMA RBM39 WDR45B S100A9 WDR43 UBR5 RPL7 G0S2 PTBP2 CAPZA1 CALR RNF145 HLA-B TBL1XR1 IFI6 PIAS2 CDC27 ACTR3 TAF1D TRAM1 TMEM87A FEZ2 RPLP0 TSC22D2 CYP51A1
DHX15 ZMYM2 UGCG SLC25A36 NEMF PNISR CTNNB1 ELL2 RPL9 MYL12B RTN4 SBF2 PPP2R2A XPO1 BHLHE40 KMT2C MARCHF6 B2M ANXA2 SMYD3 WAC TFRC MATR3 MCL1 FOXO3
